Uridine_MIA PaCa-2
Homo sapiens, Harmonizome dataset Tahoe Therapeutics Tahoe 100M Perturbation Atlas

Uridine perturbation in MIA PaCa-2 cell line (Tahoe Therapeutics)

Set type: drug perturbation
Association: gene-drug perturbation associations by differential expression of gene following drug perturbation
Measurement: gene expression by RNA-seq

Increased expression (100):
ERRFI1 TMSB4X HSP90AB1 MYH9 SLC38A2 MACF1 TXNRD1 EZR PABPC1 GPRC5A SLC4A7 CENPF SRRM2 EEF2 BCAR3 ARHGAP5 BNIP3L APP FMNL2 ITGB1 SET RPL3 UAP1 PYGL WWTR1
ASAP2 AHNAK DYNC1H1 PLK2 CAPRIN2 RAI1 MSN ANGPTL4 YWHAG IGF2BP3 RERE EREG HNRNPU JMJD1C NPM1 SMG1 ITPR3 TOP2A RUNX1 EIF1 DNAJC5 YWHAZ JUN PLEC SPTAN1
HSPA8 TPM3 SCD MKI67 CSNK1A1 DST ADAM17 SGK1 SLC20A1 DNAJB6 MCL1 CKAP5 EIF4G1 CSDE1 NCEH1 UACA CANX SDCCAG8 FLNB BIRC3 KTN1 YWHAE ATP13A3 HNRNPA2B1 ZEB1
DNAJB1 SYNCRIP USP9X UBR4 YWHAQ XPO1 YME1L1 PHLDA1 KMT2E CEP250 PRKDC UPP1 AP2B1 PRRC2C CALM2 YEATS2 RAP2B BIRC2 HSPD1 IER2 EIF2AK2 RAD23B TRIP12 SUPT6H NUMA1

Decreased expression (100):
- GAPDH (glyceraldehyde-3-phosphate dehydrogenase)
- MT2A (metallothionein 2A)
- TMSB10 (thymosin beta 10)
- VIM (vimentin)
- FTL (ferritin light chain)
- HSPA5 (heat shock protein family A (Hsp70) member 5)
- CADM2 (cell adhesion molecule 2)
- RPL35A (ribosomal protein L35a)
- TP63 (tumor protein p63)
- RPS8 (ribosomal protein S8)
- RPLP1 (ribosomal protein lateral stalk subunit P1)
- RPS6 (ribosomal protein S6)
- HLA-B (major histocompatibility complex, class I, B)
- RPS19 (ribosomal protein S19)
- HMGA1 (high mobility group AT-hook 1)
- MT1E (metallothionein 1E)
- RAB7A (RAB7A, member RAS oncogene family)
- TPT1 (tumor protein, translationally-controlled 1)
- RPLP2 (ribosomal protein lateral stalk subunit P2)
- RPL28 (ribosomal protein L28)
- HSP90AA1 (heat shock protein 90 alpha family class A member 1)
- RPS23 (ribosomal protein S23)
- RPL36 (ribosomal protein L36)
- IMMP2L (inner mitochondrial membrane peptidase subunit 2)
- WSB1 (WD repeat and SOCS box containing 1)
- RPS24 (ribosomal protein S24)
- RPL12 (ribosomal protein L12)
- WARS1 (tryptophanyl-tRNA synthetase 1)
- RPL5 (ribosomal protein L5)
- RPL31 (ribosomal protein L31)
- RPL38 (ribosomal protein L38)
- RPL37A (ribosomal protein L37a)
- RPL19 (ribosomal protein L19)
- RPS29 (ribosomal protein S29)
- SERPINE1 (serpin family E member 1)
- SP100 (SP100 nuclear body protein)
- SEMA3C (semaphorin 3C)
- YBX1 (Y-box binding protein 1)
- ANXA2 (annexin A2)
- ACTG1 (actin gamma 1)
- IFITM1 (interferon induced transmembrane protein 1)
- RPL39 (ribosomal protein L39)
- RPL23 (ribosomal protein L23)
- EFNA5 (ephrin A5)
- RPL34 (ribosomal protein L34)
- S100A9 (S100 calcium binding protein A9)
- RPS15 (ribosomal protein S15)
- GNGT1 (G protein subunit gamma transducin 1)
- ZSWIM6 (zinc finger SWIM-type containing 6)
- RPL27 (ribosomal protein L27)
- RPS21 (ribosomal protein S21)
- RPL9 (ribosomal protein L9)
- RPS20 (ribosomal protein S20)
- HMGB1 (high mobility group box 1)
- DDX60L (DExD/H-box 60 like)
- RPS14 (ribosomal protein S14)
- CFAP299 (cilia and flagella associated protein 299)
- DPYD (dihydropyrimidine dehydrogenase)
- FTH1 (ferritin heavy chain 1)
- FUS (FUS DNA/RNA binding protein)
- MT1X (metallothionein 1X)
- RPL36A (ribosomal protein L36a)
- S100A10 (S100 calcium binding protein A10)
- HELZ2 (helicase with zinc finger 2)
- PLSCR1 (phospholipid scramblase 1)
- RPL11 (ribosomal protein L11)
- RACK1 (receptor for activated C kinase 1)
- RPS16 (ribosomal protein S16)
- TNS3 (tensin 3)
- RPL32 (ribosomal protein L32)
- IL1RAPL1 (interleukin 1 receptor accessory protein like 1)
- RPS25 (ribosomal protein S25)
- RPS4X (ribosomal protein S4 X-linked)
- IFIH1 (interferon induced with helicase C domain 1)
- RPS10 (ribosomal protein S10)
- SLC25A37 (solute carrier family 25 member 37)
- RPS28 (ribosomal protein S28)
- RPS27 (ribosomal protein S27)
- RPL37 (ribosomal protein L37)
- RPL17-C18orf32 (RPL17-C18orf32 readthrough)
- S100A6 (S100 calcium binding protein A6)
- TNFRSF6B (TNF receptor superfamily member 6b)
- TIMP1 (TIMP metallopeptidase inhibitor 1)
- RPS13 (ribosomal protein S13)
- GNAS (GNAS complex locus)
- ISG15 (ISG15 ubiquitin like modifier)
- GNB1 (G protein subunit beta 1)
- PARP14 (poly(ADP-ribose) polymerase family member 14)
- NFAT5 (nuclear factor of activated T cells 5)
- DPH6 (diphthamine biosynthesis 6)
- NDRG1 (N-myc downstream regulated 1)
- RPL26 (ribosomal protein L26)
- UBE2B (ubiquitin conjugating enzyme E2 B)
- TNFRSF10D (TNF receptor superfamily member 10d)
- RPL35 (ribosomal protein L35)
- TBCA (tubulin folding cofactor A)
- SEPTIN2 (septin 2)
- RPL27A (ribosomal protein L27a)
- INTS6 (integrator complex subunit 6)
- POTEF (POTE ankyrin domain family member F)
